# Genes Down-Regulated In Expression In Cerebellum Of 10 Wk N171-82Q HD Mice GSE44306

Organism: Mus musculus
Source: Enrichr library HDSigDB Mouse 2021
Set type: gene signatures collected for Huntington's disease research
Resource: https://www.hdinhd.org/

Genes (1158):
A2m, A3galt2, Aak1, Abca7, Abcc10, Abcc6, Abcc8, Abhd14b, Abhd16a, Abhd6, Ablim1, Acap3, Ackr4, Acp6, Acsbg2, Acsm1, Acss2, Actl10, Actrt2, Actrt3, Adad2, Adam23, Adamts10, Adamts13, Adamts15,
Adamts2, Adamts3, Adamts7, Adcy1, Adcy8, Adgrf2, Adora1, Adra1d, Afap1l2, Agbl2, Ager, Agtr2, Aifm3, Airn, Ajm1, Ak4, Akap7, Alad, Als2, Amh, Amigo2, Ampd2, Ank1, Ankfn1, Ankrd13b,
Ankrd24, Ankrd33b, Ankrd34a, Ankrd9, Ano3, Aopep, Aox1, Ap1g2, Ap5b1, Aplnr, Apoa2, Appl2, Aqp2, Aqp6, Arhgap26, Arhgap4, Arhgap9, Arhgef2, Arhgef37, Arhgef38, Arid3a, Arid5b, Arl4c, Arl5b, Arl9,
Armh4, Arpin, Asb16, Asb18, Asb9, Asic1, Aspg, Asph, Atf3, Atf7, Atg16l2, Atg4d, Atoh7, Atp11c, Atp1a1, Atp6v1g2, Atxn1, Awat1, Azgp1, B3gnt3, B3gnt8, B4galnt1, Bcl6, Bdnf, Bhlhe40,
Bik, Bin1, Bmf, Bmp1, Bmp8a, Bnipl, Boc, Brpf1, Bsn, Btbd19, Btbd3, Btg1, C1ql3, C1qtnf1, C3, Cabp1, Cabp2, Cabp7, Cacnb4, Cacng3, Calhm1, Calhm3, Camk1d, Camk1g, Camk2a,
Camk4, Camkk1, Camkk2, Camta1, Camta2, Capn3, Card11, Cartpt, Casq1, Cass4, Cbln1, Cbln3, Ccdc120, Ccdc180, Ccdc28b, Ccdc63, Ccdc74a, Ccdc92, Cckbr, Ccl11, Ccl2, Ccn4, Ccna2, Ccndbp1, Ccne2,
Ccr7, Ccsap, Cd207, Cd300a, Cdc42se1, Cdhr3, Cdk19, Cdk2ap1rt, Cdkl5, Cdon, Cela2a, Cenps, Cep76, Cep95, Cercam, Cerk, Cerkl, Cers6, Ces4a, Cfap74, Cfp, Cgnl1, Chat, Chgb, Chit1,
Chn2, Chodl, Chrd, Chrna10, Chrna3, Chrnb2, Chrnb4, Chst15, Chst5, Cic, Cimap1b, Cited1, Cited4, Clcn1, Cldn11, Cldn22, Cldn4, Cln5, Clstn2, Cmklr1, Cnih2, Cnksr2, Cnksr3, Cnnm4, Cnpy1,
Cnr1, Cntn2, Cntn4, Cntnap1, Cntnap4, Col18a1, Col19a1, Col20a1, Col24a1, Col27a1, Col4a5, Col5a1, Comp, Coq10a, Corin, Coro6, Cpap, Cpeb4, Cplx2, Cpne5, Cpne9, Cpt1b, Cracdl, Crhr1, Crtam,
Crtc2, Crybb1, Crym, Csdc2, Csf3r, Ctns, Ctsk, Ctsw, Cyp11a1, Daam2, Dab1, Dact1, Dalrd3, Dbh, Dbp, Dcakd, Dclk1, Ddn, Dennd4b, Dgkg, Dgkz, Dhh, Dhrs11, Dhrs7c, Diaph2,
Dipk1a, Dipk2a, Diras1, Diras2, Dixdc1, Dlgap1, Dlgap3, Dnah11, Dnah3, Dnai2, Dnai4, Dnajb6, Dnajb8, Dnali1, Dnase1l2, Dnm1, Dock4, Dock9, Dok3, Draxin, Drd1, Drd2, Drd5, Dspp, Dusp1,
Dusp10, Dusp13, Dusp14, Dusp5, Dusp9, Dym, Dynll1, Ebp, Echdc2, Eef2k, Efna1, Egfl8, Egr1, Ehd2, Eif4e, Elane, Elapor2, Elf3, Elmo3, Elovl3, Eml3, Emx1, Eno2, Eomes, Epb41,
Epb41l1, Epha1, Epha10, Ephx1, Epn3, Erc1, Erich5, Espl1, Esyt1, Ets2, Etv1, Etv3l, Eva1c, Exph5, Eya2, Ezh2, Faap20, Fads6, Faim2, Fam131a, Fam131b, Fam135b, Fam3d, Fam43a, Fam53b,
Fam81b, Fat3, Fbrsl1, Fbxl15, Fbxl22, Fbxw10, Fcsk, Fer1l4, Fgd2, Fgf1, Fgf11, Fgf12, Fgf17, Fgf18, Fgfr1, Fibcd1, Fjx1, Fkbp15, Fkbp6, Flrt1, Fmn1, Fnbp1, Fndc11, Fndc5, Fnip2,
Fos, Fosl2, Foxj2, Foxn3, Foxp2, Foxred2, Frmpd2, Fut1, Fxyd4, Fzd7, Gabpb2, Gabrd, Gabre, Gad1, Galnt16, Galnt18, Galnt7, Galnt9, Galr1, Gamt, Gapt, Gas7, Gast, Gcnt1, Gdpd5,
Gfod1, Gfod2, Ggact, Gjb3, Gjd2, Gldc, Glp1r, Gls2, Gmppa, Gmpr, Gnai1, Gnmt, Golga7b, Gpcpd1, Gphb5, Gpr12, Gpr142, Gpr20, Gpr22, Gpr63, Gpr75, Gprc5b, Gprc5c, Gramd1b, Grb7,
Gria3, Grik3, Grk3, Grk5, Grm2, Grm4, Grm8, Grp, Grpel2, Gsg1l, Guca1b, H6pd, Hamp2, Hapln4, Hdac10, Hes2, Hes6, Hexim2, Hey1, Hgh1, Hipk4, Hlcs, Hlf, Hmcn1, Hmgcl,
Hmx2, Hoxa10, Hoxa11, Hoxb4, Hoxc5, Hpcal1, Hpn, Hr, Hrh3, Hsd3b7, Hspa12a, Hspa1a, Hspa1b, Hspa4l, Hspb1, Htr1b, Htr1d, Htr2a, Icmt, Idi2l, Idua, Ifna14, Ift140, Igfbp5, Igsf6,
Igsf9b, Il12b, Il20rb, Ina, Inpp4b, Inpp5j, Insl5, Insrr, Iqcc, Iqcn, Iqub, Irf2bpl, Ism2, Itga10, Itga2, Itga7, Itgb1bp1, Itgb5, Jade2, Jhy, Jmjd1c, Jph1, Jph3, Jph4, Junb,
Jup, Kash5, Kazald1, Kcna1, Kcnc1, Kcnc3, Kcnd2, Kcnh3, Kcnip1, Kcnip4, Kcnj11, Kcnj12, Kcnj9, Kcnk10, Kcnk12, Kcnk3, Kcnq2, Kcnq3, Kcnt1, Kctd11, Kdm7a, Khk, Kif13a, Kirrel3, Kit,
Klc2, Klf10, Klf7, Klhdc7b, Klhl21, Klhl34, Klk7, Kmt5c, Kndc1, Krt222, Krt24, Krt36, Krt9, Krtap1-4, Krtap5-24, Krtap5-5, L3mbtl1, Lancl3, Layn, Ldlr, Ldlrad3, Ldlrap1, Lgi2, Lhx9, Limd2,
Lmod1, Lonrf3, Lpar5, Lrrc18, Lrrc30, Lrrc8e, Lrtm1, Ltbp2, Ltbp3, Lurap1, Luzp1, Ly6g6c, Ly6g6e, Lynx1, Lzts2, Maf, Magea6, Mageb4, Maml2, Mamstr, Man1c1, Man2a2, Manba, Manf, Map3k12,
Map3k8, Map4, Map4k2, Map7, Mapk11, Mapk12, Mapk15, Mapkapk3, Marchf11, Marveld2, Matk, Max, Mbd6, Mcam, Mcm2, Mctp1, Mdfi, Mdga1, Medag, Mef2d, Megf11, Megf6, Meltf, Mep1a, Mesp2,
Met, Mfap2, Mfsd2b, Mfsd6, Mhrt, Mical2, Mical3, Midn, Mif4gd, Mindy1, Mir125a, Mir133b, Mir135b, Mir143, Mir146b, Mir149, Mir150, Mir185, Mir191, Mir200c, Mir212, Mir221, Mir23a, Mir23b, Mir24-1,
Mir326, Mir328, Mir346, Mir362, Mir505, Mirlet7e, Mirlet7i, Misp, Mlec, Mlycd, Mmp17, Mmp24, Morn1, Mphosph9, Mpig6b, Mpzl3, Mreg, Mrgprf, Mrm1, Mroh1, Mroh5, Mroh8, Mrto4, Msantd1, Msgn1,
Mslnl, Msmp, Msra, mt-Nd6, Mtch2, Mtcl1, Mtmr11, Mtus2, Muc20, Muc21, Muc5ac, Mus81, Mutyh, Mvp, Mybpc3, Myh9, Myo18b, Myo5a, Myrip, Nab1, Nab2, Nabp1, Nadsyn1, Napepld, Nat8l,
Nbeal2, Ncoa7, Neb, Necab3, Nefh, Nefl, Nell2, Neto2, Neu2, Neurod1, Neurod2, Nfic, Nfkbie, Ngef, Ngfr, Niban3, Nipsnap3b, Nkd2, Nlrc3, Nlrc5, Nme3, Noxred1, Npas4, Npc1l1, Npff,
Nptx1, Nr1d1, Nr1d2, Nr4a1, Nr4a2, Nr4a3, Nrep, Nrn1, Ntng1, Ntng2, Ntpcr, Nudt18, Nudt8, Nup210l, Nxph3, Nyx, Oaf, Oard1, Oas3, Ocln, Odaph, Odf2, Olfm3, Opcml, Oprd1,
Orai3, Osbpl3, Osgin1, Otud6a, Otud7a, Ovgp1, Oxr1, P3h3, Pacsin3, Padi1, Pak1, Pan2, Pan3, Pappa, Paqr4, Paqr7, Pard6a, Parm1, Patj, Pax2, Pcbp4, Pcdhga12, Pcgf5, Pck2, Pcsk6,
Pcyox1l, Pcyt2, Pde1c, Pde2a, Pde5a, Pde6g, Pdk2, Peak1, Peg10, Penk, Per1, Per3, Pgpep1l, Phf20, Phospho1, Phyhip, Pigz, Pik3r3, Pim2, Pip5k1b, Pitpnm1, Pitpnm2, Pitpnm3, Pklr, Pkp1,
Pla2g4c, Plcb3, Plcb4, Plcd4, Plch1, Plch2, Plcxd3, Plec, Plekhf1, Plekhg4, Plekhh3, Plekho1, Plk5, Plvap, Plxdc1, Plxna3, Plxna4, Pmepa1, Pnkd, Pnpla3, Pnrc1, Podn, Pofut4, Pop5, Porcn,
Pou5f2, Ppargc1b, Ppef2, Ppfia1, Ppfia4, Ppfibp2, Ppm1d, Ppp1cc, Ppp1r16b, Ppp2r2c, Prag1, Pram1, Prcp, Prelid3a, Prkcd, Prkcz, Prlhr, Prm1, Proser3, Prpf38b, Prph2, Prr14l, Prr16, Prr19, Prrt1,
Prrt2, Prrt3, Prss53, Prune1, Prxl2c, Psd, Ptar1, Ptchd1, Pth2r, Pthlh, Ptpn22, Ptpn7, Ptprt, Ptpru, Pvalb, Pxn, Pxylp1, Rab33a, Rab37, Rad51c, Ramp3, Rap1gap2, Rapgef5, Rasal1, Rasd2,
Rasgrf1, Rasgrp1, Rasgrp2, Rasl11b, Rbfox1, Rbfox3, Rcan2, Rcor2, Reep2, Reep3, Reep6, Rell1, Ret, Rev1, Rflnb, Rgl3, Rgs3, Rgs6, Rgs7, Rhd, Rif1, Rims1, Ripply2, Rmi2, Rmnd1,
Rnf122, Rnf123, Rnf144a, Rnf152, Rnf182, Rnf186, Rnf223, Rnft1, Ror1, Rorc, Rph3a, Rpp25, Rps6ka1, Rps6kl1, Rragd, Rskr, Rsph10b, Rtn4r, Rtn4rl1, Rundc3a, Sack1g, Safb2, Samd10, Samd12, Sapcd1,
Sapcd2, Sbk3, Scg2, Schip1, Scn2a, Scn2b, Scn4b, Scn5a, Scnn1g, Scrt1, Scube2, Scx, Sdc1, Sdf2l1, Sebox, Sel1l3, Selenon, Sema3f, Sema3g, Sema4a, Sema7a, Septin3, Septin6, Sergef, Serinc2,
Serinc3, Serpine1, Sertad1, Setd7, Sez6l, Sfswap, Sftpd, Sh2b3, Sh3bgr, Sh3bp1, Sh3gl2, Sh3glb2, Sh3pxd2a, Shank2, Shank3, Shf, Sidt1, Sipa1l1, Sipa1l3, Sirpa, Sit1, Ski, Sla2, Slc10a4, Slc12a3,
Slc16a10, Slc16a11, Slc16a6, Slc16a7, Slc17a4, Slc18a2, Slc18a3, Slc22a13, Slc24a3, Slc25a22, Slc25a29, Slc25a53, Slc26a2, Slc29a1, Slc2a13, Slc2a3, Slc30a3, Slc38a12, Slc38a2, Slc3a1, Slc43a2, Slc46a3, Slc47a1, Slc4a11, Slc60a1,
Slc6a2, Slc6a5, Slc7a14, Slc8a1, Slc8a2, Slc9a5, Sln, Slurp2, Smarcd2, Smg1, Smim38, Snrk, Snx21, Snx30, Soat2, Socs2, Sohlh1, Sorcs1, Sorcs3, Sowaha, Sox15, Sp1, Spaca4, Spaca6, Spag1,
Spag8, Spata2, Spata2l, Specc1, Speg, Spock3, Sppl2b, Spsb2, Spsb4, Srgap2, Srgap3, Sri, Sst, St3gal5, St8sia1, St8sia5, Stac2, Stac3, Stap2, Star, Stard10, Stat2, Stc1, Stk10, Stk17b,
Stk35, Stmn1, Strip2, Stum, Stx11, Stx1b, Stxbp2, Susd2, Susd3, Susd6, Sv2c, Svep1, Syne2, Syne3, Syne4, Syt12, Syt7, Syt9, Tagln3, Taok3, Tbata, Tbc1d25, Tbx6, Tead4, Tesc,
Tet3, Tfap2b, Tgm5, Th, Them6, Thrsp, Thy1, Tiam1, Timm17b, Tlcd3a, Tlcd3b, Tlcd4, Tle2, Tll1, Tm6sf2, Tm7sf2, Tmeff2, Tmem108, Tmem109, Tmem120b, Tmem132a, Tmem139, Tmem141, Tmem150c, Tmem151b,
Tmem163, Tmem174, Tmem200a, Tmem201, Tmem208, Tmem210, Tmem229b, Tmem231, Tmem25, Tmem253, Tmem266, Tmem270, Tmem45b, Tmem54, Tmem59l, Tmem62, Tmem88, Tmem91, Tmod4, Tmtc4, Tnfrsf12a, Tnfrsf1b, Tnfrsf25, Tnfrsf4, Tnn,
Tnnc1, Tnnc2, Tns1, Tob2, Tpcn1, Tppp3, Tpra1, Tprn, Trarg1, Trdn, Trim3, Trim58, Trim62, Trim67, Trim71, Triobp, Trnp1, Troap, Trpc5, Tsnaxip1, Tspan17, Tspan18, Tspan4, Tspan9, Ttll3,
Tuba4a, Tuba8, Tubg1, Tut4, Twsg1, Txlna, Txndc8, Tyro3, Ubash3b, Ubn2, Ubtd1, Ubtd2, Ucn2, Unc13a, Unkl, Upk1a, Ush1g, Usp2, Usp28, Usp3, Utf1, Vamp1, Vil1, Vipr2, Vsig10l,
Vsnl1, Vwa3b, Vwa5b1, Vwa7, Wdhd1, Wee1, Wfikkn1, Wfikkn2, Whrn, Wif1, Wipf3, Wnt2, Wnt7a, Wscd2, Wwc1, Wwox, Xk, Xkr6, Ybx3, Yipf3, Yipf7, Yjefn3, Zc2hc1c, Zc3h12a, Zdhhc14,
Zdhhc18, Zdhhc2, Zdhhc8, Zfp69, Zfp957, Zmynd8, Zranb1, Zyx

Study: GSE44306
